Organism: Homo sapiens
Source: Harmonizome dataset LINCS L1000 CMAP Signatures of Differentially Expressed Genes for Small Molecules
Set type: small molecule perturbation
Association: gene-small molecule associations by differential expression of gene following small molecule perturbation
Measurement: gene expression by L1000 assay

Increased expression (84):
1060P11.3 AMFR APP CA2 CALML3 CASP2 CAST CD40 CEACAM5 CHMP4A CPA3 CST1 CSTA CYBB DNAJA3 DSP DST EIF2S3 EIF5A ENPP4 EXPH5 GCLC GJA1 GPM6B GREM1
GUSBP3 HBB HEY1 HNRNPL HPRT1 IFI6 IKZF1 INSM1 ITGA4 IVNS1ABP KRT14 KRT5 KRT6A LSP1 MAP7 MARCKS MEST MME MYBL1 NFATC3 NLRP2 NPIPB3 NR1D2 NTS NUTF2
OGT PCP4 PERP PIK3CA PLA2G4A PLXNC1 QPCT RND3 ROBO1 RUNX3 S100A2 S100A8 SCGB1D2 SCGB2A1 SERINC5 SERPINA5 SERPINB2 SERPINB3 SFN SLC1A4 SORL1 SOX9 SRSF6 SSBP2 STAR
TP63 TPD52 TRD TRDV3 TUBB2A XYLT1 YWHAZ ZNF304 ZNF586

Decreased expression (37):
CPVL, PLA2G2A, ADH1B, EFEMP1, FAM216A, IGL, YTHDF1, NMT1, SIK1, APOD, COBL, ODC1, TCN1, MGP, CCL21, IGFBP4, COL14A1, FADS1, AREG, BIN1, SERPINF1, CTSH, PEBP1, HOXC6, CYP1B1,
AK1, TMEM97, C1S, LAMC1, POSTN, FUCA1, SERPING1, SLC2A3, CFI, SPINK1, SULT1A1, GPX3

Gene set: BRD-A06784547_MRS 1334_HEPG2_6.0_h_10.0_um
